Organism: Homo sapiens
Source: CM4AI KOLF21J CRISPRi Gene Perturbation Atlas, Harmonizome

Up-regulated genes (234):
DNAJB11, SIRPB2, RRAD, OAS1, PTP4A2, LAMB3, PCP4, KLK4, NTN5, GLIPR1L2, C1QTNF9, ECM1, FOXD1, GH1, CEBPE, RNF39, ACAN, CD22, SRL, GREM2, PNO1, DNMT3L, AK9, AICDA, TBX15,
CD69, C10orf105, DKK2, CMTM8, PNLIPRP1, ZC3H12B, GABRA4, PLB1, APOBEC3A, ATP2B3, SPATA31H1, IL20RA, PRDM6, SPTBN5, SPOCK2, MROH7, ZNF729, FOXE3, CHCT1, IGSF22, MLIP, NHLRC4, ARL5C, HYAL4, TSPAN16,
MED1, SLCO2B1, NMUR2, KNG1, SLFN11, MAP10, TRPV5, KRABD1, PCDHGA7, ASCL3, TSSK3, ZNF616, POLG2, RPS26, SNRPF, ADA, PEG3, GABRR2, SH3PXD2B, SERPINA10, BTNL3, SIGLEC10, CCDC177, C2CD4A, KLK9,
DNAJC5B, GATAD2B, CTAGE9, CGA, DCUN1D4, UTS2, FIS1, PEBP4, SLC32A1, RIIAD1, ARPP21, PRICKLE4, GRIN3A, FHIP1B, RORA, CHCHD6, CLEC19A, ZNF436, TRPM1, HTR3B, OLAH, ZFAND4, LRFN5, CFAP206, IL23R,
CTSF, ELSPBP1, MEIG1, ASIC3, ENPP6, ANXA13, ITGB3, CELA3A, CXCR2, ENPP7, RGS8, GPR62, HAPLN4, PRR29, DQX1, CNTNAP4, TTPA, ERVFRD-1, GCM1, DLL4, TMCO5A, ERICH6, KYAT1, MSANTD1, OR2H1,
IFI44L, MYL3, PSD3, MUSK, NECTIN2, ORM2, ADAMTS10, ZC2HC1B, GRIN3B, RNF112, BCL2A1, MICALL2, MYO16, PITX3, MOGAT2, IL4, CELSR3, ITGA11, MYOM2, NDC1, ZNF804A, C13orf46, KLK6, TRPV6, PCP4L1,
TRAPPC13, NOBOX, GREP1, ARMC12, PNPLA4, PLA1A, CFAP99, KCNJ8, ST18, CALML6, SP140, DAGLB, ZNF560, CD163, CYP2E1, TEDC2, UBL4A, ESX1, RFX6, LTF, GALNT10, GNGT2, RPA4, CRCP, NPIPB5,
APOBEC3C, SARAF, BANP, GSG1, LRRC38, ADAMTSL2, DDX43, NRROS, IRX5, TMEM204, ZPLD1, APBB1IP, CDH17, IL5, NUP62CL, TOMM20L, TPPP2, PDYN, SLC30A2, GJB3, ZAR1L, SAMD5, PMCH, LPA, ERAP2,
FSCN3, CSNK1G3, CYP4F12, IGFL3, SCN9A, PCDHGB3, ESAM, RTF2, CST7, MAGED4, TVP23A, SPINK9, GRID1, CRYBB3, NAPSA, RBM43, PROZ, SLCO1C1, PAPOLB, PAQR7, SPATA45, RELA, SLC24A2, ARHGAP45, PPP1R14C,
TGM4, FGF7, SH2D6, MS4A13, DEFB135, PDIA6, MST1R, RGMA, ADGRV1

Silenced gene: KCND1
